Gene list: Locuses With Increased DNA Methylation In Frontal Lobe Region Of HD Vs Control GSE72778
Species: Mus musculus
Database: Enrichr library HDSigDB Mouse 2021
Study: GSE72778
Set type: gene signatures collected for Huntington's disease research
Resource: https://www.hdinhd.org/

Genes (19):
- Adat2 (adenosine deaminase, tRNA-specific 2)
- Adgrl3 (adhesion G protein-coupled receptor L3)
- Ddo (D-aspartate oxidase)
- Fabp3 (fatty acid binding protein 3, muscle and heart)
- Fmc1 (formation of mitochondrial complex V assembly factor 1)
- Foxo1 (forkhead box O1)
- Gng7 (guanine nucleotide binding protein (G protein), gamma 7)
- Mpped1 (metallophosphoesterase domain containing 1)
- Nmnat3 (nicotinamide nucleotide adenylyltransferase 3)
- Pex3 (peroxisomal biogenesis factor 3)
- Ptprn (protein tyrosine phosphatase receptor type N)
- Ptprn2 (protein tyrosine phosphatase receptor type N polypeptide 2)
- Rsph10b (radial spoke head 10 homolog B (Chlamydomonas))
- Slc25a44 (solute carrier family 25, member 44)
- Snrnp40 (small nuclear ribonucleoprotein 40 (U5))
- Tfr2 (transferrin receptor 2)
- Uvssa (UV stimulated scaffold protein A)
- Xk (X-linked Kx blood group antigen, Kell and VPS13A binding protein)
- Zfyve28 (zinc finger, FYVE domain containing 28)
